Gene set: IFIT1
Species: Homo sapiens
Database: Harmonizome dataset CM4AI KOLF21J CRISPRi Gene Perturbation Atlas
Description: interferon-induced protein with tetratricopeptide repeats 1. This gene encodes a protein containing tetratricopeptide repeats that was originally identified as induced upon treatment with interferon. The encoded protein may inhibit viral replication and translational initiation. This gene is located in a cluster on chromosome 10 with five other closely related genes. There is a pseudogene for this gene on chromosome 13. Alternatively spliced transcript variants encoding multiple isoforms have been observed. [provided by RefSeq, Aug 2012] (NCBI Entrez Gene Database, 3434)
Set type: gene perturbation
Association: gene-gene perturbation associations by differential expression of gene A following perturbation of gene B
Measurement: gene expression by RNA-seq

Increased expression (272):
DIO1, TSSK6, P2RY2, G0S2, MAB21L2, SCN10A, CXCL14, BHLHA9, PDE1B, SEC14L6, PIWIL2, SERPINI2, FER1L6, ZNF492, MS4A12, DNAH1, SLC51B, CACNA2D4, AIFM3, KLLN, WNT3A, SERPIND1, CTRL, GIP, TMEM132D,
WNT9B, NDUFA3, ADRA2A, PLCZ1, PIMREG, PPP1R11, MT1G, SLC25A45, PTH2, ATXN2, CHRM1, TMEM238L, IL5RA, TMEM171, SMIM31, VRK2, HYAL2, OSGIN1, GPR52, SYCP2, IHO1, KLRK1, CELF3, CYP2E1, EPPIN,
PEAK3, PCDHB4, PCDHB6, GOLGA6L7, HES7, DNAI7, CSMD3, C6orf58, IFI6, OR5V1, SLC44A5, TBATA, SPEN, ATOH8, COXFA4L2, DENND6A, MYO1G, TSHZ1, OR4D9, CATSPERT, KIF2A, LIPT2-AS1, ERLN, NCBP2, FAM86B2,
TNFSF13, RBM6, ARHGEF15, SEPTIN14, OR9H1, BAAT, TTLL2, GFAP, TSPAN1, CDS2, DVL1, ARMS2, KRT86, PIWIL3, SH3TC2, CXCL13, DIP2A, IL6, SCRT2, CLDN14, ZMYM6, GLIPR1L2, ARL14EPL, PARVG, HSH2D,
UGT2A1, MMD2, ZNF606, PHTF2, C21orf91, STARD6, VCX3B, SPAG7, GIPC3, CLIP4, KIT, NTRK2, PNMA8B, SIX1, ELF4, ELF5, RHOXF2B, PCOLCE2, ZACN, NPAP1, CHRND, ANGPTL8, NAXE, ZNF98, MAGEB1,
CLDN5, VIT, LTBP2, PCDHB11, PCDHB12, DMP1, FOXD1, RS1, HHEX, RAET1E, LOC112694756, CYP27B1, GLOD5, NUPR1, SHISA9, GPRIN2, P2RY13, ALOXE3, ISLR, COL17A1, HRCT1, ZCCHC18, KLK4, SPEF1, LY96,
CRYBA1, HCLS1, PCDHGA1, LRRIQ3, CAMK2A, SLC52A1, FBP2, MEGF10-DT, FAM177B, CD53, FASN, TREH, HTATIP2, PSKH2, SNAPC1, PCDHGA4, RBM22, ANKRD53, BHMT, PITPNC1, MPHOSPH9, LMX1B, CLEC18B, FBXO15, TEX22,
ZNF831, DLEC1, OR52N1, OR52N2, ART4, TRHR, GPR149, CITED1, NT5DC4, MORN5, FCRLB, NTN5, TMEM31, IGLL1, SLC38A3, MOS, TRIM8, LOXHD1, EFCC1, SLA, ERVV-2, GET4, TPPP, PTPN7, SLC28A1,
PDGFA, TMEM86B, RHAG, APOL6, WFDC10A, ARMCX6, LRRC74B, APRT, ZNF534, CARNS1, TGM1, PF4V1, CCNYL1, PRDM1, IL18R1, TLN2, IL23A, BTBD18, RBP4, NPC1L1, NLRP3, ZNF649, TMEM88, OTP, ADRA1A,
HS3ST6, RUNX1T1, PDCL2, TTLL10, KCNK2, AKR1B15, SYNE1, CT55, RNF112, OR56A3, EFCAB3, UBQLN3, DPRX, PMP2, AZIN2, TBPL2, NUTM2A, KRT15, KPNA7, TMIGD3, OR1B1, TCEAL7, BPNT1, ZNF460, SYNE4,
GRIA1, TRA2B, TACR1, DDX50, H4C4, ALS2, LPAR6, PUS10, SLC25A38, PLCG2, ITGA1, PGAP4, GNAL, TIMP2, TBPL1, PCSK6, MPP7, MRM3, RIGI, NHP2, GPR87, HTR1E

Decreased expression (136):
CSAD RHPN1 AASS VWA5B1 PNRC1 CCL2 MIS18A ANKRD29 PEX11A RIPOR1 LOC124902694 TSACC HPS3 PYROXD2 PCLO LMO2 GSTM2 SLC23A1 NEBL ATP1B2 ROBO2 TSC22D4 TMEM106B ANO9 IGFBP6
NUDCD2 TTPA GABPA PROX1 LCN15 PCDH9 SNPH ABCG4 SLC37A2 TRPC6 SPDYE18 NSDHL LYSMD2 CIDEB EID3 ARHGEF38 DUS2 ATP6V1G2 RBMS3 PRG4 MROH5 FAM43A LCA5 RIMBP2 CCK
BTN3A3 ABCC6 ZNF322 UBE2QL1 NSMCE2 DPF3 ACOT6 PCDHA5 ZBTB17 SYT14 ART5 PRKDC ZNG1C MOGAT1 ETNPPL STXBP5L HDAC10 ZC3H13 AKIRIN1 ARHGAP20 LRRC41 DUSP29 TMCC2 PREB EFHD1
SPEGNB DAGLA ZNF658 PSMD10 CCNI2 SVOPL KIFC2 PLD1 EPHA5 PTH2R EPCAM BAIAP3 CABP1 MMP11 RELCH IL17C NLRP12 ALDH1A2 SCIN TMOD4 SIMC1 RTP1 ALX3 TNFRSF8 KCTD4
PADI3 TUBD1 ONECUT2 HJV TLCD4 ZNF382 PRAM1 RPP14 CCDC74A PDGFD RASSF6 MAGED1 TRIM58 PPFIA1 NPTX2 ZNF449 PDE2A CXCL5 PSMD4 STK33 PEX26 RNASEK ENPP1 ADORA2B RECQL
EXTL2 RABL3 CHLSN HNRNPUL1 CENPI TMEM163 PPP1CB MTOR PLAUR MTFR2 KIF14
